GSK1059615_NCI-H661
Homo sapiens, Harmonizome dataset Tahoe Therapeutics Tahoe 100M Perturbation Atlas

GSK1059615 perturbation in NCI-H661 cell line (Tahoe Therapeutics)

Set type: drug perturbation
Association: gene-drug perturbation associations by differential expression of gene following drug perturbation
Measurement: gene expression by RNA-seq

Increased expression (100):
HMGA2 COL11A1 HCN1 COL5A2 CTNNA2 SEMA3C DSCAM DNAH14 ITGAV SCD HNRNPA2B1 TAS2R14 PARD3B CPLANE1 RALGAPA1 CCNG2 HMCN1 USP34 ADGRL2 CSMD3 RIMS2 TRPS1 TP63 RBMS3 SUPT5H
HNRNPC BIRC6 EPHA5 AKAP9 VMP1 PEG10 WWOX SYNE2 RBM33 RABGAP1L SNRNP200 FOXP2 VPS13B PABPC1 ADAM32 LRPPRC BRAF TAF1 TPR KAZN TIAM2 TBC1D32 APP ELF2 SUGT1
CDK13 POLA1 SMG1 FAM177A1 COL26A1 USP53 CDH19 DYNC2H1 MSRB3 RBM39 RNGTT PLCB4 CLIC4 HS6ST2 BRD2 ADGRV1 PHF3 ZNF638 ABI2 AGO3 RFC3 TRMT11 MATR3 BRMS1L POLR2B
GULP1 DDX39B BBS9 SFPQ ZZEF1 SPIDR RRAS2 NUP160 ATM FNDC3B GLS2 USP14 NCKAP1 CDC42BPB CENPF FOXP1 CDC42BPA SYT1 ARID2 CFLAR NR6A1 EEF1A1 ZNF568 EPC2 INTS6

Decreased expression (100):
- VIM (vimentin)
- PTMA (prothymosin alpha)
- TMSB10 (thymosin beta 10)
- CADM2 (cell adhesion molecule 2)
- GAPDH (glyceraldehyde-3-phosphate dehydrogenase)
- WSB1 (WD repeat and SOCS box containing 1)
- HSP90B1 (heat shock protein 90 beta family member 1)
- MDK (midkine)
- GPC3 (glypican 3)
- PGK1 (phosphoglycerate kinase 1)
- PCDH9 (protocadherin 9)
- RPS16 (ribosomal protein S16)
- RPS6 (ribosomal protein S6)
- HSPA5 (heat shock protein family A (Hsp70) member 5)
- RPL35A (ribosomal protein L35a)
- ISG15 (ISG15 ubiquitin like modifier)
- RPS8 (ribosomal protein S8)
- ROBO1 (roundabout guidance receptor 1)
- PLPP1 (phospholipid phosphatase 1)
- GALNTL6 (polypeptide N-acetylgalactosaminyltransferase like 6)
- B2M (beta-2-microglobulin)
- NEBL (nebulette)
- TSC22D2 (TSC22 domain family member 2)
- COL1A2 (collagen type I alpha 2 chain)
- AKAP12 (A-kinase anchoring protein 12)
- CDH6 (cadherin 6)
- RBM20 (RNA binding motif protein 20)
- SPAG9 (sperm associated antigen 9)
- HS3ST5 (heparan sulfate-glucosamine 3-sulfotransferase 5)
- ACTG1 (actin gamma 1)
- RPL11 (ribosomal protein L11)
- P4HA1 (prolyl 4-hydroxylase subunit alpha 1)
- BACH2 (BACH transcriptional regulator 2)
- NPAS3 (neuronal PAS domain protein 3)
- ERBB4 (erb-b2 receptor tyrosine kinase 4)
- ZNF292 (zinc finger protein 292)
- THBS1 (thrombospondin 1)
- NTM (neurotrimin)
- ZNF217 (zinc finger protein 217)
- ZC3HAV1 (zinc finger CCCH-type containing, antiviral 1)
- H1-0 (H1.0 linker histone)
- TMSB4X (thymosin beta 4 X-linked)
- RPS19 (ribosomal protein S19)
- IRF2BP2 (interferon regulatory factor 2 binding protein 2)
- CALR (calreticulin)
- RAD51B (RAD51 paralog B)
- ANKRD33B (ankyrin repeat domain 33B)
- RPL23 (ribosomal protein L23)
- GSE1 (Gse1 coiled-coil protein)
- RPL31 (ribosomal protein L31)
- BNIP3 (BCL2 interacting protein 3)
- SFRP4 (secreted frizzled related protein 4)
- APOE (apolipoprotein E)
- CNRIP1 (cannabinoid receptor interacting protein 1)
- NUCKS1 (nuclear casein kinase and cyclin dependent kinase substrate 1)
- RPLP1 (ribosomal protein lateral stalk subunit P1)
- ENO1 (enolase 1)
- ATP5F1B (ATP synthase F1 subunit beta)
- TPT1 (tumor protein, translationally-controlled 1)
- SLC2A3 (solute carrier family 2 member 3)
- S100A10 (S100 calcium binding protein A10)
- LRRC4C (leucine rich repeat containing 4C)
- MYL12B (myosin light chain 12B)
- RPL34 (ribosomal protein L34)
- RPS21 (ribosomal protein S21)
- PSMA7 (proteasome 20S subunit alpha 7)
- LDHA (lactate dehydrogenase A)
- RPS12 (ribosomal protein S12)
- RPLP2 (ribosomal protein lateral stalk subunit P2)
- RPL12 (ribosomal protein L12)
- ANXA2 (annexin A2)
- HSPB1 (heat shock protein family B (small) member 1)
- KHDRBS1 (KH RNA binding domain containing, signal transduction associated 1)
- RAI1 (retinoic acid induced 1)
- TBCA (tubulin folding cofactor A)
- S100A9 (S100 calcium binding protein A9)
- RPS27A (ribosomal protein S27a)
- PPDPF (pancreatic progenitor cell differentiation and proliferation factor)
- RPS13 (ribosomal protein S13)
- ZEB2 (zinc finger E-box binding homeobox 2)
- SERF2 (small EDRK-rich factor 2)
- RPL9 (ribosomal protein L9)
- SAMD4A (sterile alpha motif domain containing 4A)
- HMGB1 (high mobility group box 1)
- MT2A (metallothionein 2A)
- POTEF (POTE ankyrin domain family member F)
- LOC102724023 (glutamine amidotransferase class 1 domain containing 3B)
- RPL5 (ribosomal protein L5)
- ZMYND8 (zinc finger MYND-type containing 8)
- AHNAK (AHNAK nucleoprotein)
- RPL19 (ribosomal protein L19)
- ERO1A (endoplasmic reticulum oxidoreductase 1 alpha)
- BEX3 (brain expressed X-linked 3)
- RSL1D1 (ribosomal L1 domain containing 1)
- NXN (nucleoredoxin)
- CDH10 (cadherin 10)
- PGAP1 (post-GPI attachment to proteins inositol deacylase 1)
- HNRNPK (heterogeneous nuclear ribonucleoprotein K)
- FTL (ferritin light chain)
- TOX (thymocyte selection associated high mobility group box)
